Gene list: BRD-K07691486_roscovitine_A375_24_h_1.11_um
Species: Homo sapiens
Database: Harmonizome dataset LINCS L1000 CMAP Signatures of Differentially Expressed Genes for Small Molecules
Set type: small molecule perturbation
Association: gene-small molecule associations by differential expression of gene following small molecule perturbation
Measurement: gene expression by L1000 assay

Increased expression (71):
AKR1C3, ERBB2, KRT23, MSRB2, PDGFC, PLSCR4, PXDN, SCGB2A1, IFIT1, PTN, SSBP2, BEX3, GATM, HLA-DPB1, SLC7A7, IFITM1, QPRT, MAGED1, SH3BGRL, AZGP1, OBSL1, CYBA, MEF2C, TMT1A, IFI6,
WBP1L, PDZK1IP1, FEZ1, GRAMD1C, EPHX1, 1060P11.3, TRIM22, CELF2, C14orf132, MAPT, HLA-DPA1, PBLD, PBXIP1, ISG15, ACKR3, MAGED2, PLAAT3, TPP1, BEX4, IFI27, SCGB1D2, ASPN, RASSF2, SLC6A8, ORAI3,
HLA-DRA, HLA-DMA, PHYH, GSTA1, PGAP3, SLC67A1, EFNA1, PEG3, CFB, OPTN, BST2, RPS27L, CYBRD1, NRIP1, SOX2, CFI, MATN2, REEP1, PFKFB3, VAT1, PLAAT4

Decreased expression (55):
ABHD2 AMD1 ANOS1 AQP3 BAZ1A CAMP CCL5 CCND1 CD2 CDC25A CRLF1 CXCL1 DENND2D DKK1 DNM1L DUSP2 EIF1AX ELANE ENC1 EPHA2 FABP5 FAS FOSL1 GEM GSPT1
HES1 IER3 IGFBP3 INHBA JAG1 KRT5 LRRFIP1 LYZ MAFF MICAL2 NEDD4L NFIB NRGN ODC1 PDLIM5 PKP1 PLA2G7 PLAU POLR3K PRF1 RGS4 S100A2 SFN SFTPB STX1A
TACSTD2 TGM2 TLR4 TM4SF1 YWHAH
